CPC013 HT29 6H-s1130-10.0
Homo sapiens, Enrichr library LINCS L1000 Chem Pert

Set type: genes differentially expressed after treatment with a drug or compound
Resource: https://clue.io/

Up-regulated or higher (164):
AASS ABCA5 ABCA6 ACAA2 ACSBG1 ACTG1 ADAMTS7 ADH5 ADRA1A ADRA2A ADRA2B AHNAK AK2 AKR1B1 AKT3 ALDH3A1 ALG12 AMDHD2 ANGPTL2 ANKRA2 AP1M2 APBA1 APOE AQP1 ARHGAP28
ARHGAP33 ARHGAP35 ARHGEF15 ARHGEF3 ARID5B ARIH1 ARPC2 ASB4 ASIC2 ASMTL ATP11A ATP2B1 ATXN2L BAHCC1 BAIAP2 BAP1 BATF BBIP1 BLTP1 BMP10 BNC2 BTN2A2 C11orf71 C1orf35 C1QA
C1QB CA12 CA14 CACNA1I CACNG4 CACNG5 CALU CAPN9 CAPZA2 CARMIL1 CBFA2T2 CCDC106 CCDC91 CCHCR1 CCL17 CCL25 CCR9 CD44 CDC40 CDK8 CENPS CEP72 CEP97 CHMP1B CLDN15
CLN8 CLPX CNOT3 CNOT8 COL10A1 CPED1 CPN2 CRIM1 CYLD CYP51A1 DDIT4 DKK3 DLEC1 DLGAP4 DMWD DNAI2 DRD1 DSG2 DTX2 DUSP5 EIF2B3 EIF6 EMSY EN1 EP400
EPOR EPPK1 EPS8L1 ERG FAIM FAM149B1 FBXL12 FDFT1 FGF5 FOXN3 FRMPD1 GAS2 GLP2R GPATCH1 GPR107 GPR22 GYPA GYS1 HEBP1 HLF HLTF HNF4G HNRNPAB HOMER2 HOXA11
HSPG2 HTR5A HUS1 IDUA IFNW1 IGKC IL16 IL21R IL22RA1 IL27RA INTS3 JPT2 KIF5C LAP3 MAP3K7 MYO1F NABP1 NALF1 NAXD NFATC3 NOTCH1 NUDT21 PPIL2 PTK2B RAC2
RBMX REEP5 SH3BP5 SLC14A2 SORBS3 STUM TBC1D9B TCERG1 TMEM106C TMEM156 TMEM59L UBQLN2 UTP14A VAV3

Down-regulated or lower (32):
PSMA7 AP3S2 DICER1 DPM3 HSPH1 NGRN DCAF16 BRD4 JMJD6 CYP2E1 GINS1 CFLAR CBLB CD68 KPLCE SKIC2 SCP2 TSR3 KAZN EGFR EEF1D KRAS ATP9A DIAPH1 MAPKAPK2
OXCT1 SKP1 ANKRD2 CD320 H2BC8 COPB2 AMBN
